Perturbed factor: ATM (DataSet_01_29)
Organism: Homo sapiens
Source: KnockTF
Method: differential expression after knockdown or knockout of a transcription factor or cofactor; direction is not given

Most changed genes, in the source's order (500):
CCL20, KRT19, BMX, SEMG1, CRYGD, TNFAIP3, CITED1, KLF8, EFNA1, MMP15, PDLIM4, HOXD13, CCN2, QPRT, CXCL2, NEDD9, SLC13A1, CCL2, MYOM2, KLRF1, SELENBP1, SERPINF1, UCHL1, GNRH1, TKTL1,
B3GALNT1, SOX3, RBP4, KCNH1, MMP12, CYP11B2, CCN1, NFATC4, FOS, KCNK15, SLC16A7, ZNF324, UTS2, ANP32D, HPSE, CD14, GK, CEL, NGFR, C1orf21, GADD45B, IRS4, SREBF1, BPESC1, ADRB1,
IRX4, GNMT, UGT2B17, COL9A3, GPR183, ATF3, PPP1R1A, EFNB2, BTC, DKK1, NKX6-1, ESM1, OLFM1, CXCL1, SIL1, CDA, TFPI2, H2BC11, CD83, CRABP2, GRIK2, NOL4, MAFF, SLC16A4, CDH1,
IRS2, EDDM3B, CDH3, GAS2, CD69, LTB4R2, KCNJ8, PTGS2, CACNG2, CES1P1, OR11A1, EPB41, FEZ1, SPINT1, ASS1, ELAVL2, MFAP2, PTAFR, NAIP, ENPP2, MAFB, MMP10, DRC8, KCNQ1DN, H2BC9,
KCNG1, NR5A1, TULP1, AZU1, CXCL10, DST, CRYAB, TNFRSF9, NID2, RCBTB2, CRISP3, F3, POU4F3, GHRH, WNT4, NRG1, H2BC12, CORO1A, PAX4, LHFPL6, ITM2A, CD163, LCK, IL18RAP, ZNF76,
PGF, PLPP2, PLA2G3, VILL, INSIG1, ID4, DNAI1, TSHR, TEK, EEF1A2, MLH3, SLC26A4, CDH12, HYAL1, APBA2, CTSF, NPAS1, SLC1A1, ASPN, ITGAV, H1-0, ESR2, SLC13A3, UPK1A, RBP3,
GALR2, PIR, HSD3B2, ARHGDIB, REN, ALX4, SNCAIP, NFKBIA, CHAT, SNTG2, EYA1, CORO2A, MS4A5, TRPV6, VCAM1, MMP28, OCA2, EGR1, MCOLN1, CASP5, APLP1, CDH10, GALNT6, CCL23, CCND2,
NOD2, PRDM13, NINJ2, PNLIP, CMKLR1, GH2, DUSP4, BARX1, PTX3, CEACAM5, CCDC68, H1-2, QTRT1, OAS1, GATM, SLC27A5, PKP3, KLF5, TTYH1, GDF5, GLIPR1, CCND1, TCF21, THBS1, GJC2,
TRIM29, ANKRD1, PHOX2B, L1CAM, RELB, RBP1, NPTX1, CIITA, DUSP5, MPL, H2AC6, MMP13, DEFB1, ABCB8, PTPRCAP, FLT3LG, TACSTD2, H2BC5, PYY, SLC6A9, SERPINB2, CDC14A, ZNF83, CELA3A, RYR1,
CA3, GRIN2D, CORIN, SNHG32, PDE6H, PPARGC1A, PCOLCE, NPY1R, NEUROD4, MSR1, RAMP2, ADAM11, ENTPD2, ACR, EHF, CRYBA1, ZNF22, GFRA2, CDH2, PLA1A, CNTN6, CCDC85B, CEBPE, TFAP2A, SLC2A4,
ODF2, BHMT2, FZD10, UNC93B1, H4C9, ADCY8, DRD1, MME, ADGRE5, GGTLC2, FBXO24, MTMR7, CYP3A5, FOSB, IER3, SCRT1, TBL1X, ZNF135, TAPBP, JCHAIN, DUSP1, SLC12A5, IGF1, KLRB1, PDPN,
LYPD1, TRIM3, ANXA6, PRP4K, ISYNA1, APOA2, CALCB, TP73, ZFP36, PDK1, PDE6B, CD79B, TERT, PCK1, HOXB6, DPYD, HAS2, PART1, CX3CR1, GUCA2A, ZNRD2, CHL1, CDH17, KCNMA1, MYBPH,
CCL21, FOXA2, BLK, RSPH14, SEPTIN4, C9, HTATIP2, FBXO2, ATM, CRYGB, LILRA2, SLC22A7, HOXD10, CRTAM, SOX14, WNT7A, CALML5, ADGRE2, TNF, CD44, GMPR, GCNT3, ZNF174, PRR16, RGS4,
MKRN3, FRK, CABP2, PDK4, FUT9, AQP6, RPA4, ACTL7B, CTH, MYC, PCDHA10, TLR7, PRKACG, S1PR4, DKK2, PLXDC1, PCDH8, H2BC13, CNTN5, CACNA1C, NEFM, KCNN4, MAK, FHL5, PIK3CG,
IL7, GRIK3, ELANE, CLCA4, MYOF, KLF6, DDX25, UTF1, ADGRL4, RAB9BP1, NRXN3, GYS2, PRICKLE3, LIG4, GSTT2, GLDC, FAM13B, CTNNA2, RARRES1, NOL3, IL17B, MS4A3, PPP1R3A, PBX2, LAPTM5,
CNPY3, MS4A6A, UCP2, RPL38, LALBA, TIMP4, ST6GALNAC4, ADAM28, PARVA, GRAP, OPTN, GFI1, HPR, ALDH5A1, OXT, SLC1A5, VN1R1, PEX13, FBN1, PTPRZ1, TRAPPC2, AGTR2, DUSP2, RAB38, HIVEP1,
PLN, FSCN1, SLC30A3, SLCO1B1, DPF1, SLC4A1, C1QA, PBLD, SCN9A, CLDN7, MAPKAPK3, RHD, CTNS, DMRT1, CLK1, ZNF211, ABLIM1, MCHR1, DUSP10, WIF1, C1QB, GATA1, ZNF667, PLXNA2, KLRD1,
MMP19, WNT1, EVX1, CDKL2, MDK, EPHX2, GCNT1, PSEN2, HRK, ADH1B, P2RX3, EREG, GDNF, GSC2, BCAR3, EDIL3, GLRX3, CDC42SE1, PDZK1, COL4A5, FOXD2, POPDC2, GAL3ST1, CBLIF, ARSL,
EPHA3, PDE9A, IGFBP6, LIF, CSF3R, HLA-E, ANGPTL3, E2F3, SYCP2, CCNK, TM7SF2, DNASE1L2, SLC6A6, TNR, BHLHE40, PPL, HOXA2, PCYT1B, IFIT1, EXOC5, RGS20, HTR2C, TPM2, BNC1, ABCG5,
STAT5A, CTNNA3, MTNR1A, PYGM, GALK1, CRIP2, DIO2, HLA-DQB1, CALY, ZNF80, KLHL2, GAB1, GMIP, FOXD3, JPT1, TKT, ADGRB1, CPA3, SOX12, CXXC4, CDKN1C, IDH1, HTR1D, SLC22A1, IMPG1
